# fluorometholone-6071

Organism: Homo sapiens
Source: Enrichr library Old CMAP
Set type: genes differentially expressed after treatment with a drug or compound
Resource: http://www.broadinstitute.org/cmap/

Up-regulated or higher (100):
ABCB9, ABCC3, ABCG4, ADGRA2, AFDN, AHSP, ALK, AP4S1, APBA1, ARSD, ASAP3, BAZ2A, BEGAIN, BEST2, BGN, BMP1, C8B, CACNA1I, CALML5, CDHR2, CHD5, CHRNE, CMKLR2, CNTNAP2, COL4A2,
CRAT, CSF1, CXCR4, CYLD, DCT, DENND5B, DGCR2, DGCR8, EFCAB11, EFNB3, EML2, EMP1, FKBP5, FRMD1, GABBR1, GABRA2, GADD45GIP1, GJA4, GREB1L, GSAP, H2AC4, HFE, HLA-DRB4, HLCS, HOXA10,
HPGD, HSD3B1, HYAL1, INE1, KIF21B, KIF25-AS1, KLHDC8A, KLK13, KLK8, KRT75, LAMP1, LARP4B, LILRB3, LILRB5, LRRC75B, MAN1A2, MAPK8, MATN1, MED25, MNMIP1, MRPS18C, MSX2, MTMR1, MUC3B, MX1,
NOTCH4, NPHP1, OTULINL, PAICS, PAX9, PIN1P1, PKD2L1, PKNOX1, PKP2, PLD1, RBFOX1, RBMS2, RPL23AP53, RS1, RUNX1, SLC45A2, SP110, SPOCK1, SPOCK2, STAT2, STON1, TNFSF10, TRMT44, UBE3A, WRNIP1

Down-regulated or lower (100):
- LOC80054
- ERN2 (endoplasmic reticulum to nucleus signaling 2)
- H2AC13 (H2A clustered histone 13)
- TLR5 (toll like receptor 5)
- RAB3A (RAB3A, member RAS oncogene family)
- GRTP1 (growth hormone regulated TBC protein 1)
- ONECUT2 (one cut homeobox 2)
- RASSF8 (Ras association domain family member 8)
- TUBG2 (tubulin gamma 2)
- NOL10 (nucleolar protein 10)
- LENEP (lens epithelial protein)
- TRMT2A (tRNA methyltransferase 2A)
- PPP1R14D (protein phosphatase 1 regulatory inhibitor subunit 14D)
- GNG3 (G protein subunit gamma 3)
- ACADS (acyl-CoA dehydrogenase short chain)
- CCDC68 (coiled-coil domain containing 68)
- LRP3 (LDL receptor related protein 3)
- S100A2 (S100 calcium binding protein A2)
- ITIH2 (inter-alpha-trypsin inhibitor heavy chain 2)
- GTF3C5 (general transcription factor IIIC subunit 5)
- GPRIN2 (G protein regulated inducer of neurite outgrowth 2)
- RIN2 (Ras and Rab interactor 2)
- PREX2 (phosphatidylinositol-3,4,5-trisphosphate dependent Rac exchange factor 2)
- AUTS2 (activator of transcription and developmental regulator AUTS2)
- PAIP2B (poly(A) binding protein interacting protein 2B)
- TGFB1I1 (transforming growth factor beta 1 induced transcript 1)
- MFAP2 (microfibril associated protein 2)
- SLC4A8 (solute carrier family 4 member 8)
- UBQLN4 (ubiquilin 4)
- HDAC5 (histone deacetylase 5)
- CEMIP (cell migration inducing hyaluronidase 1)
- SLPI (secretory leukocyte peptidase inhibitor)
- SCGB2A2 (secretoglobin family 2A member 2)
- S100A4 (S100 calcium binding protein A4)
- ADGRG2 (adhesion G protein-coupled receptor G2)
- SDC3 (syndecan 3)
- ERN1 (endoplasmic reticulum to nucleus signaling 1)
- DOC2A (double C2 domain alpha)
- DUSP9 (dual specificity phosphatase 9)
- CRIP1 (cysteine rich protein 1)
- TBC1D17 (TBC1 domain family member 17)
- TRAF2 (TNF receptor associated factor 2)
- LOC150759
- VGF (VGF nerve growth factor inducible)
- PICK1 (protein interacting with PRKCA 1)
- MMP2 (matrix metallopeptidase 2)
- FMOD (fibromodulin)
- SULT1B1 (sulfotransferase family 1B member 1)
- RPL23AP32 (ribosomal protein L23a pseudogene 32)
- CHRNA6 (cholinergic receptor nicotinic alpha 6 subunit)
- RAB3IL1 (RAB3A interacting protein like 1)
- NCALD (neurocalcin delta)
- LINC03124 (long independently transcribed non-coding RNA 3124)
- SLC17A2 (solute carrier family 17 member 2)
- PRODH (proline dehydrogenase 1)
- TM6SF1 (transmembrane 6 superfamily member 1)
- IPO8 (importin 8)
- PHLPP1 (PH domain and leucine rich repeat protein phosphatase 1)
- PIGZ (phosphatidylinositol glycan anchor biosynthesis class Z (Gwada blood group))
- IRF9 (interferon regulatory factor 9)
- FAM30A (family with sequence similarity 30 member A)
- MUC3A (mucin 3A, cell surface associated)
- NEUROD4 (neuronal differentiation 4)
- INO80D (INO80 complex subunit D)
- LMTK2 (lemur tail kinase 2)
- SH2D4A (SH2 domain containing 4A)
- CPA4 (carboxypeptidase A4)
- FKBP1B (FKBP prolyl isomerase 1B)
- WFDC2 (WAP four-disulfide core domain 2)
- IRF6 (interferon regulatory factor 6)
- RNF39 (ring finger protein 39)
- DRC9 (dynein regulatory complex subunit 9)
- PLD2 (phospholipase D2)
- ITGA3 (integrin subunit alpha 3)
- GPR27 (G protein-coupled receptor 27)
- FAM169A (family with sequence similarity 169 member A)
- PODXL2 (podocalyxin like 2)
- PDE6B (phosphodiesterase 6B)
- RAPSN (receptor associated protein of the synapse)
- MYLK (myosin light chain kinase)
- BMP10 (bone morphogenetic protein 10)
- ANP32A-IT1 (ANP32A intronic transcript 1)
- VPS50 (VPS50 subunit of EARP/GARPII complex)
- BCAS1 (brain enriched myelin associated protein 1)
- ZNF329 (zinc finger protein 329)
- TFF2 (trefoil factor 2)
- ACAD10 (acyl-CoA dehydrogenase family member 10)
- HOXA4 (homeobox A4)
- GRAMD1C (GRAM domain containing 1C)
- MAP3K8 (mitogen-activated protein kinase kinase kinase 8)
- PDK4 (pyruvate dehydrogenase kinase 4)
- NKAIN1 (sodium/potassium transporting ATPase interacting 1)
- HERC6 (HECT and RLD domain containing E3 ubiquitin protein ligase family member 6)
- RAB36 (RAB36, member RAS oncogene family)
- LOXL3 (lysyl oxidase like 3)
- ADM (adrenomedullin)
- CDC42EP1 (CDC42 effector protein 1)
- RFXAP (regulatory factor X associated protein)
- NT5E (5'-nucleotidase ecto)
- ODZ3
